Organism: Homo sapiens
Source: Harmonizome dataset LINCS L1000 CMAP Signatures of Differentially Expressed Genes for Small Molecules
Set type: small molecule perturbation
Association: gene-small molecule associations by differential expression of gene following small molecule perturbation
Measurement: gene expression by L1000 assay

Increased expression (19):
IGFBP7, FADS3, 1060P11.3, RFNG, MAOB, POSTN, MAPT, IER3, BCL6, GREM1, RBP4, THBS1, C3, TNS1, SDC3, HLA-DQA1, SEMA6A, SERPINA3, DOK5

Decreased expression (44):
ADGRG2, TUBB4B, MEGF9, PROM1, SORL1, SET, BBLN, ENC1, ALDH1A1, PRKCH, HOPX, PLAC8, TBC1D4, POLE2, TFPI, PRPS2, MYC, IMPA2, DMD, NUCKS1, MAF, SOX4, H2AX, CD69, RAD23B,
PIK3R1, KYNU, MRPS2, ITPR1, ANP32B, STMN1, FLRT2, PLAGL1, MARCKSL1, ITM2A, NEFL, CTBP1, ABHD2, JUN, MAN1A1, DDX17, SLC25A36, RAB14, ATF3

Gene set: BRD-K94176593_-666_MCF7_6.0_h_10.0_um
